Organism: Homo sapiens
Source: CM4AI KOLF21J CRISPRi Gene Perturbation Atlas, Harmonizome

Up-regulated genes (290):
ABCA10, ABCC12, ABCC9, ACADVL, ACOT7, ACSL5, ADAM23, ADGRA1, ADGRB1, AIRIM, AKT2, AMBP, ANAPC2, AOC3, APLNR, APOH, AQP1, ARF6, ARG2, ARHGAP15, ART1, ASB14, ASB17, ASTL, ATG10,
ATP1A4, ATP5F1D, AZGP1, BATF, BEND7, BOLA3, BRD2, BTC, BTRC, BUD23, C5orf15, C9orf152, CALHM5, CALM1, CALML6, CATSPERD, CCDC80, CCSER1, CD36, CD5, CDC20B, CDC42EP3, CDH10, CDH12, CDHR5,
CELA3A, CFAP276, CFAP99, CHAC2, CHCHD10, CHD8, CHRND, CLEC6A, COPS6, CST4, CST7, CTAG2, CTSC, CUL4A, CXCL1, CXCL14, CXorf65, CYP26C1, DDX5, DESI2, DHH, DKK1, DMRTC1, DNAI4, DSTN,
DUSP19, DUSP6, DYTN, EBNA1BP2, EMP1, ETV3L, EXD1, F2, F5, FAM131C, FAM153A, FAM156A, FAM9B, FANCL, FBXO47, FBXO7, FCAMR, FMOD, FNDC1, FOXK2, FSCN2, FTL, FUT3, GALE, GALNT5,
GALP, GAPDH, GAS2, GCGR, GH2, GINS4, GJB1, GLYATL3, GMNC, GNPDA1, GPRC5A, GRB7, H2AC6, H2BC5, HAL, HES3, HES7, HKDC1, HLF, HMGA1, HOPX, HPGD, HSP90AA1, HYAL1, HYLS1,
IGFBP2, IMMP1L, INTS8, IRAK3, IRF4, IRGM, ISM2, JPT1, KCND3, KCNT1, KDELR2, KHDC3L, KRT19, LANCL3, LGI3, LOC124902436, LRRC73, LTK, MACROH2A1, MAN2C1, MARCKSL1, MED4, MEOX1, METTL27, MRGBP,
MRLN, MRPL10, MRPL20, MRPL36, MSMP, MST1, MT1A, MT1X, MYOM3, MYOT, NDUFAF2, NDUFB7, NDUFB9, NDUFS6, NEFM, NR2F2, NR4A2, NRAP, NTRK1, NUDT6, NUPR1, NUSAP1, ODC1, OMD, OPN5,
OR14A16, OR1L6, OR52N2, OR56A4, OR5H6, OR5P3, PAMR1, PAX7, PCDHAC2, PCDHGB5, PCYT1B, PEX3, PFN4, PGLYRP4, PIGZ, PITHD1, PITX2, PKM, PLB1, PLK1, POC1B-DUSP6, POLR2A, POU4F1, PPID, PPP4C,
PRDM1, PRELID2, PRR23E, PRR35, PRSS22, PRSS38, PRSS54, PSMA7, PTMA, PTMS, QDPR, RABAC1, RANBP3L, RIBC1, RNF141, RNF224, ROPN1, RRM2, RRP1, RUFY4, RUVBL1, SACK1A, SANBR, SARS1, SCG2,
SCO2, SDCBP, SERPINB3, SERPINE3, SF3B6, SIGLECL1, SLC10A5, SLC12A9, SLC1A3, SLC27A6, SLC38A11, SLC3A1, SLC46A3, SLC6A1, SLC6A3, SLCO1B3, SMPD1, SNRPG, SOD1, SP5, SPACA3, SPANXB1, SPDEF, SPINK9, SPMIP1,
SRD5A2, SRPK1, STIM2, STRADA, SV2C, TAFA3, TBC1D16, TCP11X2, TERF1, TEX14, TGM7, THEMIS2, THYN1, TIMCC, TLCD1, TLN2, TM9SF4, TMEM156, TMOD1, TMPRSS6, TMSB4X, TRIM50, TRIM7, TRPV3, TRPV6,
TUBA3D, TUBB3, TUBB4B, TXN, UBB, UBE2L6, UBQLNL, UQCC3, WDR87, WTAP, XCR1, ZMYND12, ZNF165, ZNF680, ZNF684

Silenced gene: TAF7
